Gene list: CPC015 MCF7 24H-rhamnetin-10.0
Species: Homo sapiens
Database: Enrichr library LINCS L1000 Chem Pert
Set type: genes differentially expressed after treatment with a drug or compound
Resource: https://clue.io/

Up-regulated or higher (25):
KANSL1L CLN3 BBIP1 CRB1 CDKN1A GART MRPL12 GDI2 ACO2 DKK3 CCNC CHML ACAA2 RPAP1 SH3BP5 CEP135 RASGRP2 USP14 PSMG1 FGFR4 BAHCC1 MBD3 BNC2 AP1M2 RPA1

Down-regulated or lower (54):
CORO1A, CHRDL1, CACNB2, ATP6V0E1, WIPF2, CALCRL, SZRD1, CLINT1, NET1, ATP2A3, ARHGAP35, INKA2, OPTN, ELF5, PAK4, TRIM13, EI24, CD6, ADGRG1, IL1R1, TCF20, DHX16, CEP104, SKP1, COCH,
CIZ1, GNB5, C1orf116, H2BC4, TAF1A, RAD50, DYRK2, PMS2P1, APOE, ATP9A, ZNF629, SYNE2, CLTA, NOTCH1, HK2, PPAT, MSRA, CLCN7, ODR4, ATXN2L, CCDC40, ACOX1, IGHM, CCND2, DCPS,
IL17RC, CCDC33, CADM4, ATIC
